Compound: dyclonine
Species: Homo sapiens
Database: DSigDB
Evidence: expression signature from Connectivity Map microarrays

Up in MCF7 cells (16):
- AKR1C1 (aldo-keto reductase family 1 member C1)
- AKR1C2 (aldo-keto reductase family 1 member C2)
- AKR1C3 (aldo-keto reductase family 1 member C3)
- HMGCS1 (3-hydroxy-3-methylglutaryl-CoA synthase 1)
- HMOX1 (heme oxygenase 1)
- SLC7A11 (solute carrier family 7 member 11)
- TXNRD1 (thioredoxin reductase 1)
- UGT1A1 (UDP glucuronosyltransferase family 1 member A1)
- UGT1A10 (UDP glucuronosyltransferase family 1 member A10)
- UGT1A3 (UDP glucuronosyltransferase family 1 member A3)
- UGT1A4 (UDP glucuronosyltransferase family 1 member A4)
- UGT1A5 (UDP glucuronosyltransferase family 1 member A5)
- UGT1A6 (UDP glucuronosyltransferase family 1 member A6)
- UGT1A7 (UDP glucuronosyltransferase family 1 member A7)
- UGT1A8 (UDP glucuronosyltransferase family 1 member A8)
- UGT1A9 (UDP glucuronosyltransferase family 1 member A9)
